Organism: Homo sapiens
Source: KnockTF
Method: differential expression after knockdown or knockout of a transcription factor or cofactor; direction is not given

Most changed genes, in the source's order (500):
HBA1, SLC36A2, SHE, TSPAN11, CCDC144A, MYBPC2, KANK4, SVIL, FZD3, ADCY2, SNHG5, RPS11, OLFML2A, SEZ6, GPR65, TGFB2, CDYL2, ZDHHC15, BCL11B, SH2D4B, ABCA1, ZNF648, SLC6A20, LCTL, STAT4,
SCUBE3, GLI3, HSPA1A, SCN10A, OR52E2, FAM43B, GPR19, SHROOM4, THSD7A, BDNF, RUNDC3B, CHRNG, NKAIN1, HERC5, GBP4, NOS1, SLCO3A1, AJAP1, SHISA9, PCDHB3, ACKR5, RASGRF2, SHANK2, CD36, PKHD1,
VASP, ABCG4, C16orf54, PHYHIPL, PLA2G4D, KCNJ4, ABCC2, CRX, SLC9A7, SEPTIN14, PIH1D2, TAF7L, IRF5, FSIP1, SCN7A, GPR83, JAG1, SNX32, BMP3, SP7, PYCR1, ANXA2, XKRX, HSD17B2, ASXL3,
TRIM40, ZDHHC2, MYRIP, ITGA11, STEAP2, CLIC6, TRIM10, CAGE1, RPS18, JPH1, LRIT3, ABCB11, CSGALNACT1, FOXJ1, SV2C, MYT1, SCD5, PROM2, NDUFS5, NR3C2, UBE2K, CELSR1, MORF4L1, GRM6, CNGB1,
TMSB4X, C1QL3, NLRP5, COL6A6, FHIP1A, PCYT1B, PLEKHG4B, HPDL, OTOP2, UNC45B, ARHGAP31, TFCP2L1, ARHGEF26, DSP, ADCY5, AMOT, ANG, GPATCH2, ATP8A2, FGD5, CDC42EP5, RPP21, FCER2, GNAI1, P2RY4,
PYGO1, FRMD3, CLCNKB, CLMN, DMBT1, TMPRSS3, EPHB1, TMCC3, CORIN, CHI3L2, RPL14, CAMK2A, OMG, LIX1, MOBP, SLFN11, RND3, AFF2, TGM4, STARD10, GNAL, SYT14, HKDC1, TMEM145, SLITRK4,
CBY3, KIF6, ZBTB48, NPM1, NKD1, TRPV4, NKAIN2, CSNK2B, LZTR1, RIC8A, TNR, PIM1, EIF3CL, NLRP7, ADAM32, NPAS2, EMILIN3, OAZ3, DDOST, WWC1, PLA2G2C, BEST3, GCM1, LRRC34, SYCP3,
POU4F3, BICC1, ATP1A4, S100A2, TIGD4, ANKRD31, HSD17B13, FCRL3, ABLIM1, PPARG, ADAMTS19, IKZF2, ENPP1, CRB1, MPO, ADAMTS5, FAS, TRIM2, PTPRM, SCN3B, NHLH2, RIPK3, TMTC1, MYO7B, CES4A,
CLEC2D, ENAM, AR, RSPH6A, CRTAC1, TMEM63C, CHST6, GRM4, PTCHD3, BMAL2, FAM186A, RBFOX1, PEG3, HBE1, HOXC10, SIM2, SNHG32, LRRN1, NLRP14, LPAR3, RASSF6, ALDOA, GFRA3, MAML3, CTNND2,
XKR6, BRD2, GRIP2, ALG3, PPP1R3A, PRRG3, SPTBN5, DDX3X, TIAM1, A1CF, SLC22A11, SLA2, FMN2, TECTA, KCNIP4, ARL2, COL4A6, KLF12, GAB4, CAPN8, NAALAD2, NLRP11, PRR13, GRM5, PPP1R9A,
DSG1, FBN2, MAGEA10, SLC5A11, GIMAP8, LGI3, SF3B3, KCNK6, ZFP14, ADAM22, ADAMTS2, UST, PRDM9, ZNF382, ACMSD, COL8A2, KASH5, ZBTB16, ADARB2, COPA, OLFML3, RNF5, PAPPA2, ATP6V0C, BICDL2,
CRISPLD2, SLC16A4, NRG3, RIMBP2, H3-5, GPR4, LIMCH1, GP2, WDFY4, ZFPL1, RPL27, NMUR1, SSR4, NECTIN4, BCO2, PLEKHG3, DAO, LIPA, PFN2, PNPLA3, PLCH1, F2RL2, SERPINB8, CEBPE, CCDC27,
RAPH1, CD109, HK3, RIMS2, PSMB4, MALAT1, IGFN1, WNT8B, RASL11B, LILRB5, TRIM27, LRRK2, TFPI2, UNC5C, ATP8A1, CCDC30, PCDHB5, CD300C, RGMA, SGCG, LRRC4, DDAH2, TRIM9, HIVEP2, TAS1R1,
PIGR, MYO10, SLC26A9, POLRMT, KCNC1, PARP15, MGAT4A, UACA, RP1L1, VSNL1, HSPA12A, GRIN2A, ENTPD6, PHLDB2, KCNMA1, IL11, SERPIND1, LOC100128398, KLB, NXF4, MAGI2, DRP2, SYT11, SLC24A2, ZNF470,
DOCK5, FBXO43, CAMK2B, EGR2, CCDC141, MEFV, FILIP1, TGM5, MYO7A, ACSM2B, ADAMTS6, CALM1, ADCY9, RGS11, COL1A2, MORN3, PIWIL2, IKZF3, EFNB2, GOLGA7B, KIAA1549, IFIT5, PKD1L1, KIF5C, LSM2,
SMPDL3B, BAAT, RAB38, SELENOH, PDE7B, BCAS1, COL21A1, XYLT1, RPS3, AFAP1, EREG, TTBK1, SULT4A1, MACROD2, COL9A1, GFRA1, HBG2, AP1G2, RGL1, KIF27, MAGEA11, ZNF572, ETS1, EEF2, COBLL1,
ARL14, ILDR1, TIMP3, HSPB7, THSD4, CIITA, LCN12, KIAA0319, PGM5, VWF, TRPC3, CDH1, TRPM1, LGR6, GNG4, CDH13, VLDLR, ADCY1, RPS6KA2, ATP1A3, HEG1, CPNE5, PLXDC1, PLEKHG1, RPL8,
ANKFN1, PPT2, GAS2L3, TNS3, ATP9A, TNN, FGF18, SHC4, NBEA, COL27A1, AVPR2, SLIT2, NRG1, MYO1A, KCNJ10, RPS29, LHFPL4, RPS15, AZGP1, CNTN2, RPH3A, CABLES1, EGFL6, SEPTIN4, UBL5,
BIRC3, GDAP1L1, HRH2, DLGAP3, CACNA1G, SOX21, SMO, ARHGAP26, NACAD, EBF4, EBF1, PDGFB, SEPTIN3, COL5A1, MYOZ3, GDI1, NAP1L4, LRGUK, RUNX3, HHAT, KIAA1671, ZFP42, ELOVL2, PRODH, USP6,
IL21R, EPHB4, TRIM72, KCNK2, YWHAH-AS1, PISD, UBE2V1, RGS20, H3-3B, REPIN1, UGT1A6, FLT1, IL17RD, NFASC, HPCAL4, NLRC4, RPS27, FAT2, REDIC1, CGN, TMEM229B, SPATA6, HSD11B1, NTRK3, HIF3A

Perturbed factor: NFYB (DataSet_04_014)
